Gene set: WIPF2
Species: Homo sapiens
Database: Harmonizome dataset CM4AI KOLF21J CRISPRi Gene Perturbation Atlas
Description: WAS/WASL interacting protein family, member 2. This gene encodes a WASP interacting protein (WIP)-related protein. It has been shown that this protein has a role in the WASP-mediated organization of the actin cytoskeleton and that this protein is a potential link between the activated platelet-derived growth factor receptor and the actin polymerization machinery. [provided by RefSeq, Jul 2008] (NCBI Entrez Gene Database, 147179)
Set type: gene perturbation
Association: gene-gene perturbation associations by differential expression of gene A following perturbation of gene B
Measurement: gene expression by RNA-seq

Increased expression (222):
COX4I2, TCL1A, SIGLEC1, RSPO3, SCNN1G, TAL2, TRIM73, SLC39A4, NRROS, NOTUM, TYRP1, PAX5, CD96, SRMS, SLC6A1, SLC5A1, ALOX15, CELA3A, NDST4, CLEC19A, PAX9, PTGER2, SMIM5, RLN1, TNFSF9,
ZNF804A, PITX2, MS4A12, PSTPIP1, OR14A2, RAB7B, MMP19, SPDYE2B, FAM181B, ETV2, MCOLN3, C16orf86, PNOC, IL2RG, TRPC5OS, SLC39A12, FMO2, OR4D9, HMX1, IFNE, FABP9, LOC124900192, CFAP141, CCDC198, CCN5,
LOC122539214, H2BC1, IRAG2, SLC7A13, TMOD4, RAG2, CBY2, ODAPH, LRTM3, SMIM32, PRR20G, TNS1-AS1, TMDD1, C17orf113, LOC124906010, LOC124902436, TMEM238L, C2orf72, PKD2L1, APOBEC3H, MYOT, C1QTNF7, OVOL3, PPP4C, ITK,
ZBTB16, PCDHB10, DMP1, ERAS, NPFF, CCR3, TMPRSS7, OR1C1, PIRT, DOK7, GATA1, CSAG3, SDR16C5, NPIPB8, TAS1R1, PLCXD3, TMEM31, KLF2, PAGE4, ORM2, CLEC4C, COX6A2, PCDHGA2, AGXT2, AKR7A3,
CXCR5, PLA2G2A, NLRC3, TTC24, CLEC18B, TNR, C10orf105, AQP6, CYP2C18, KCNA2, ISL2, TEKT5, ITGB7, TG, MORN5, GDPD3, DMRT1, NTN5, PHOX2A, XIRP2, SLCO2B1, UTS2B, SLC22A24, SIAH3, GTF2A1L,
CTSW, EGR2, FAM135B, RELN, SAMD9, NOG, TSNAXIP1, ALDH3A1, SNTN, RTN4RL1, CD80, FCN3, FZD9, GOLGA8T, ZMYND12, PDCD1, MT1A, PRND, CALML6, CIB4, GOLGA8J, ERMN, SLC17A3, PXT1, FUT6,
OR52N1, PLGLB2, ABCA13, PTPN7, OR14A16, LRRC31, ITPKA, TMIGD2, UPK1B, DHRS3, CPTP, PHC1, NUDT9, CLPP, RBM6, NRAS, XRN1, HDAC7, OSGEP, PIGA, GEMIN5, LYG2, IFI30, OTOG, RND3,
PRPH2, MPST, RAPGEF5, SPTBN1, SLC13A3, UCP2, NQO2, PEX11G, E2F7, MOB3A, PGBD4, TMEM229A, GM2A, ACP7, IGSF23, GAL3ST4, EPHA10, MID2, PCDHGA5, GPR153, TANGO2, USP43, POU6F2, ERG, PRPS1,
TSHZ3, LPAR1, CD24, ZSWIM8, FBXO8, PDZD4, PDE4A, CD164L2, ACTC1, POLR2E, PLPBP, PLXNC1, PCDHGA10, FKBP1B, MADD, SUPT6H, ATP6V1A, N4BP2, PSMA7, ZNF766, REEP3, CPSF6

Decreased expression (118):
- PTPN3 (protein tyrosine phosphatase non-receptor type 3)
- SNAP25 (synaptosome associated protein 25)
- XPA (XPA, DNA damage recognition and repair factor)
- NPY5R (neuropeptide Y receptor Y5)
- CFAP77 (cilia and flagella associated protein 77)
- TIFA (TRAF interacting protein with forkhead associated domain)
- CLEC2L (C-type lectin domain family 2 member L)
- ERICH5 (glutamate rich 5)
- ASAP3 (ArfGAP with SH3 domain, ankyrin repeat and PH domain 3)
- SYT4 (synaptotagmin 4)
- HSBP1L1 (heat shock factor binding protein 1 like 1)
- TMEM215 (transmembrane protein 215)
- MGAM (maltase-glucoamylase)
- LDLRAD2 (low density lipoprotein receptor class A domain containing 2)
- PTBP1 (polypyrimidine tract binding protein 1)
- COL5A3 (collagen type V alpha 3 chain)
- MST1 (macrophage stimulating 1)
- PIK3C2G (phosphatidylinositol-4-phosphate 3-kinase catalytic subunit type 2 gamma)
- ACKR3 (atypical chemokine receptor 3)
- IFI16 (interferon gamma inducible protein 16)
- XKRX (XK related X-linked)
- WNK4 (WNK lysine deficient protein kinase 4)
- CHRNB2 (cholinergic receptor nicotinic beta 2 subunit)
- PCDHA1 (protocadherin alpha 1)
- TBX22 (T-box transcription factor 22)
- SLC22A14 (solute carrier family 22 member 14)
- FAM167B (family with sequence similarity 167 member B)
- ADGRG1 (adhesion G protein-coupled receptor G1)
- KCNJ4 (potassium inwardly rectifying channel subfamily J member 4)
- GABRA1 (gamma-aminobutyric acid type A receptor subunit alpha1)
- HCRTR2 (hypocretin receptor 2)
- BHLHE40 (basic helix-loop-helix family member e40)
- OVOL1 (ovo like transcriptional repressor 1)
- MAPK8IP2 (mitogen-activated protein kinase 8 interacting protein 2)
- PRDM6 (PR/SET domain 6)
- DSCAML1 (DS cell adhesion molecule like 1)
- MCHR1 (melanin concentrating hormone receptor 1)
- NPPA (natriuretic peptide A)
- COL17A1 (collagen type XVII alpha 1 chain)
- DEPP1 (DEPP autophagy regulator 1)
- P2RX3 (purinergic receptor P2X 3)
- CRIP2 (cysteine rich protein 2)
- SPEF2 (sperm flagellar and cilia associated 2)
- MEAF6 (MYST/Esa1 associated factor 6)
- DEUP1 (deuterosome assembly protein 1)
- C11orf42 (chromosome 11 open reading frame 42)
- SERPINB3 (serpin family B member 3)
- ITPRID1 (ITPR interacting domain containing 1)
- LINC02798 (long independently transcribed non-coding RNA 2798)
- HTR1E (5-hydroxytryptamine receptor 1E)
- IL18 (interleukin 18)
- DRD3 (dopamine receptor D3)
- GPAT3 (glycerol-3-phosphate acyltransferase 3)
- SVOPL (SVOP like)
- RGS2 (regulator of G protein signaling 2)
- FPGS (folylpolyglutamate synthase)
- FHDC1 (FH2 domain containing 1)
- WIPF2 (WAS/WASL interacting protein family member 2)
- FEZ1 (fasciculation and elongation protein zeta 1)
- ACTR3B (actin related protein 3B)
- MCM4 (minichromosome maintenance complex component 4)
- GMPS (guanosine monophosphate synthase)
- PRR15 (proline rich 15)
- HELZ2 (helicase with zinc finger 2)
- MAGEH1 (MAGE family member H1)
- PLEKHF1 (pleckstrin homology and FYVE domain containing 1)
- TDRD5 (tudor domain containing 5)
- ERG28 (ergosterol biosynthesis 28 homolog)
- ADGRA2 (adhesion G protein-coupled receptor A2)
- PTPRN (protein tyrosine phosphatase receptor type N)
- CFAP210 (cilia and flagella associated protein 210)
- ZC3H11A (zinc finger CCCH-type containing 11A)
- TSLIG3C (tRNA splicing ligase complex subunit 3C)
- TEPSIN (TEPSIN adaptor related protein complex 4 accessory protein)
- EML1 (EMAP like 1)
- CDC37L1 (cell division cycle 37 like 1, HSP90 cochaperone)
- COMMD5 (COMM domain containing 5)
- DNAJA4 (DnaJ heat shock protein family (Hsp40) member A4)
- TCL1B (TCL1 family AKT coactivator B)
- JAG2 (jagged canonical Notch ligand 2)
- H4C13 (H4 clustered histone 13)
- NYAP1 (neuronal tyrosine phosphorylated phosphoinositide-3-kinase adaptor 1)
- DENND6B (DENN domain containing 6B)
- FRAT1 (FRAT regulator of Wnt signaling pathway 1)
- NECAB2 (N-terminal EF-hand calcium binding protein 2)
- WNT5A (Wnt family member 5A)
- SV2B (synaptic vesicle glycoprotein 2B)
- BICRAL (BICRA like chromatin remodeling complex associated protein)
- SPRY1 (sprouty RTK signaling antagonist 1)
- SMAD7 (SMAD family member 7)
- SH2B3 (SH2B adaptor protein 3)
- DDAH2 (DDAH family member 2, ADMA-independent)
- LRRC37B (leucine rich repeat containing 37B)
- PTCD3 (pentatricopeptide repeat domain 3)
- SLC29A1 (solute carrier family 29 member 1 (Augustine blood group))
- LAD1 (ladinin 1)
- HAGH (hydroxyacylglutathione hydrolase)
- SPATA6L (spermatogenesis associated 6 like)
- RAB29 (RAB29, member RAS oncogene family)
- CLN5 (CLN5 lysosomal BMP synthase)
- REXO4 (RNA exonuclease 4)
- CACNA1B (calcium voltage-gated channel subunit alpha1 B)
- COL9A1 (collagen type IX alpha 1 chain)
- IFT56 (intraflagellar transport 56)
- CAMK2G (calcium/calmodulin dependent protein kinase II gamma)
- ITGA9 (integrin subunit alpha 9)
- CDC42BPA (CDC42 binding protein kinase alpha)
- ZBTB18 (zinc finger and BTB domain containing 18)
- CHKA (choline kinase alpha)
- ODC1 (ornithine decarboxylase 1)
- SGPP1 (sphingosine-1-phosphate phosphatase 1)
- UBA2 (ubiquitin like modifier activating enzyme 2)
- CCDC146 (coiled-coil domain containing 146)
- GIT1 (GIT ArfGAP 1)
- SLC60A2 (solute carrier family 60 member 2)
- ACACA (acetyl-CoA carboxylase alpha)
- PRADC1 (protease associated domain containing 1)
- GPATCH4 (G-patch domain containing 4 (gene/pseudogene))
